Mutations Pten Apc Tgfbr2 GSE108017 2
Mus musculus, Enrichr library RNAseq Automatic GEO Signatures Mouse

Study: GSE108017
Set type: genes differentially expressed between conditions of a GEO RNA-seq study

Up-regulated or higher (250):
Apbb1ip, Ncf1, Cd52, Rps6ka2, P2ry6, Cytip, Aldh1a3, Rassf2, Alox12, Lpl, Cebpb, Resf1, Slco2a1, Rgs1, Smox, Cxcr4, Lbh, Mafb, Nceh1, Myof, 5031439G07Rik, Rab3il1, C130074G19Rik, Axin2, Sema7a,
Fpr2, Tcf4, Marcksl1, Basp1, Pirb, Myadm, Ctsd, Sirpa, Mmp19, Evl, Fcer1g, Trem2, Txnrd1, Fermt3, Plin2, Arl4c, Lat2, Frrs1, Csf1r, Sh3bp2, Chst11, Lrrc25, Unc93b1, Pla2g7, Fxyd5,
Pstpip1, Hcls1, Tpm4, Zeb2, Enpp1, C1qb, Hmox1, Sfi1, Cfl1, Blvrb, Jun, Marchf1, Apcdd1, Msn, Rbms1, Irak2, Slc37a2, Mgat4b, Vsir, Lhfpl2, Marcks, C3ar1, Cd53, Tm6sf1, C4b,
Zfp36l2, Spi1, Coro1a, Cd36, Cpe, Tcf7, Dcstamp, Inf2, Cd300ld, Fkbp1a, Notum, Ccl9, Myo1f, Map4k4, Sema4d, Plekho1, Vim, Neurl3, Tmem71, S100a14, Mall, Bcl2a1b, Rasgef1b, Lipa, Nckap1l,
Ncf2, Pdgfb, Cd84, Nav2, H2-Aa, Slc6a6, Ptafr, Podxl, Cd180, Socs3, Hacd4, Adam8, Ctsb, Mt3, Lfng, Lilrb4a, Abcc5, Rbp1, Smad7, Hk3, Ecm1, Cyth4, Sp6, Gna12, Clec7a,
Tfap2c, Frem1, Znrf3, Ptpro, Tuba1a, Plaur, Tmem106a, Fth1, Cd9, Atp10a, Col1a1, Trf, Mmp7, Cd276, Itgax, Cttnbp2nl, Peds1, Lgals1, Tnfrsf1b, Lap3, Hvcn1, Hip1, Rhob, Rap2b, Sh3kbp1,
Gcnt1, Clec4d, Klf13, Pim1, Rab8b, St6galnac2, Cd44, Fcgr3, Plxnb1, Plxna1, Alox5ap, Crabp2, Nkd1, Apobr, Mmp12, Plek, Cebpa, Fads2, Tmsb10, AI607873, Kif21b, B4galt5, Ptprc, Psap, Gpc1,
Tpst2, Jcad, Selplg, Rassf4, Cyba, Slc16a10, Ecscr, Plekha1, Ctsl, Dnmt3a, Pf4, Mmp14, Ctsk, Arhgef2, Sema3f, Ctss, Ptk2b, Fam20c, Fn1, Gng2, Tnfaip2, Tcirg1, Ms4a7, Rbms3, C1qa,
Kctd12, Ctsa, Zfp385a, Csf2rb, Rel, Cd68, Mmd, Tyrobp, Laptm5, Ism1, Irf5, Crip1, Adgre1, Sdc1, St6gal1, Cybb, Capg, Plk2, Mal, Pmepa1, Ifngr1, Sox4, Elk3, Soat1, Stra6,
Ammecr1, Lrp4, Arhgdib, RP24-560O24.2, Ptprs, Itgam, Ikzf1, Slc15a3, Abcg1, Itgb2, Srgn, Plxnc1, Alas1, Itga4, Glul, Gpsm3, Trim35, Cotl1, Igsf8, Nampt, Arhgap30, Tmem86a, Gusb, Mrc1, Reg3b

Down-regulated or lower (250):
A130010J15Rik, Acad11, Acadsb, Acss1, Agpat3, Agtr1a, Ahcyl2, Akap17b, Akr1c13, Aldh1a7, Aldh6a1, Amd1, Ank3, Ano6, Araf, Arf4, Arhgap29, Arhgef5, Atg5, Atp9a, B4galt4, Cab39l, Cadps2, Cd164, Cdk19,
Cdk5rap3, Ceacam1, Cgn, Chmp1b2, Cldn10, Clstn1, Cmpk1, Cmtm8, Cobl, Cobll1, Cog7, Copb2, Cope, Creb3l2, Cry1, Cryl1, Ctdspl, Ctnnal1, Ctr9, Cxxc5, Cyb561, Cystm1, D3Ertd751e, Daam1, Dcxr,
Dnajc3, Edem2, Eif2ak3, Eif4ebp2, Elp2, Enpp5, Epb41, Erlec1, Erlin1, Exoc7, Fam20b, Fam234b, Fbxo31, Fbxo9, Fdft1, Fhip1a, Ficd, Foxa1, Fpgs, Fuca2, Fzd5, Galnt3, Galnt4, Gfpt1, Gfus,
Gjb2, Gm14288, Gmds, Gmpr, Golgb1, Gpr155, Grhl1, Gstt3, Gucd1, Herpud1, Hibadh, Hibch, Hook1, Hopx, Hoxb13, Hsd17b10, Hspa13, Ibtk, Iftap, Ildr1, Ipmk, Iqgap2, Irf6, Isca1, Jade1,
Kcnk1, Klf15, Klhdc7a, Lima1, Liph, Lman1, Lonp2, Lratd2, Lrrc1, Lurap1l, Magi1, Mal2, Man1b1, Mapk12, Mbtps1, Mccc2, Mcur1, Med22, Mettl9, Mlycd, Mpped2, Mturn, Myo1d, Myo5c, Nans,
Naxd, Naxe, Ncoa2, Nipal3, Nsmce3, Nucb1, Nucb2, Ocln, Odc1, Ola1, Osbp, Osbpl1a, Osgin1, Papss1, Pard3, Pccb, Pcmtd1, Pcx, Pdcd4, Pex11a, Pgm3, Pgrmc2, Pi4ka, Pim3, Pip4k2c,
Pja2, Pls1, Pomgnt2, Ppp1r13b, Prdx6, Prkab1, Prkca, Prkci, Prlr, Psmd5, Ptpn3, Pxylp1, Pygb, Rab1a, Rab27b, Rab39b, Rab3ip, Rap1gap2, Rasd1, Rasef, Rcn1, Rchy1, Rcn2, Rhou, Rnf115,
Rnf185, Rnf186, Rpn2, Rrm2b, Sar1b, Scap, Scd2, Scfd1, Sec11c, Sec16a, Sel1l3, Selenbp1, Selenos, Sesn3, Sfxn1, Sgpp1, Sgsm3, Sipa1l3, Six1, Slc20a2, Slc25a23, Slc30a5, Slc31a1, Slc33a1, Slc35a3,
Slc35e1, Slc38a1, Slc39a9, Slc46a1, Slc5a1, Slc67a1, Slc72a1, Slc7a4, Slc9a2, Slc9a6, Slco4c1, Smim14, Snap29, Snx13, Spcs2, Sppl2a, Spty2d1, Sqor, Srm, Srp68, Ssr1, Stim1, Surf6, Syt7, Tax1bp1,
Tent5c, Tfap2a, Tm9sf3, Tmem106c, Tmem205, Tmem248, Tmem64, Tom1l1, Traf3ip2, Trim2, Trp53bp2, Tvp23b, Txndc11, Txndc15, Ube3c, Unc13b, Uso1, Usp46, Vkorc1, Vmac, Vti1b, Wwc2, Yipf1, Yipf6, Zhx1
